Organism: Homo sapiens
Source: Enrichr library Drug Perturbations from GEO
Set type: genes differentially expressed after treatment with a drug or compound
Resource: http://www.ncbi.nlm.nih.gov/geo/

Up-regulated or higher (277):
ACADM, ACSBG1, ACSL1, ACVR2A, AKR1C3, ALCAM, ALDH3A2, ALOX15B, AMOTL2, ANXA5, APOC1, APOD, ASAP2, ASPRV1, ATP6V0E2, AZGP1, BBS2, BLMH, BMI1, BPY2, BRI3BP, BTAF1, C2CD2, C5orf46, CA6,
CALML5, CCDC3, CCDC80, CCL14, CCL27, CCNB1IP1, CD1A, CD34, CD99, CDKN1B, CERK, CFD, CFH, CFHR1, CHMP4C, CHP2, CIRBP, CLDN8, COL16A1, COL1A1, COL1A2, COL3A1, COL5A1, CRAT, CRIP1,
CST6, CTHRC1, CTNNBIP1, CTSH, CTSV, CUTA, CYAT1, CYBRD1, CYP3A5, DCAF6, DCD, DCN, DCT, DDB2, DDX3Y, DEGS1, DGAT2, DNER, DPYSL2, DSP, DSTNP2, EEF1A1P9, EEF2, EEF2K, EFNA3,
EGR3, EIF1AY, ELMOD1, EN1, ENDOU, EPB41L4A-AS1, EPHB6, EPS15, F3, FABP7, FADS1, FAM174C, FAM224B, FAR2, FBLN1, FCER1A, FCGBP, FGL2, FLG, FLG2, GAL, GAL3ST4, GAN, GATA3, GGCT,
GJA1, GLRX, GNG11, GOLGA8A, GOLGA8H, GTF3A, H19, HLA-A, HLA-DQB2, HLF, HNRNPA1P10, HNRNPH1, HNRNPU, HPGD, HSPA1A, ID4, IGDCC4, IGFBP7, IGHG2, IGK, IGKC, IGKV1OR2-108, IGKV3D-15, IGKV4-1, IGLL3P,
IL37, INSIG1, IRS2, ISCU, ITGB5, ITM2A, JCHAIN, KDM5D, KHDC4, KIT, KLK1, KPLCE, KRT1, KRT10, KRT10-AS1, KRT2, KRT25, KRT27, KRT71, KRT73, KRT74, KRT77, KRT79, KRT9, KRTAP19-1,
KRTAP7-1, LCE1B, LCE2B, LENG8, LGALS3, LHFPL6, LOC100129550, LOC284023, LOC285074, LOC652493, LOC728825, LOC93622, LORICRIN, LRP4, LSP1, LUM, LYPD6B, LYZ, MAFB, MATN2, MGP, MGST1, MIR570HG, MLANA, MRC2,
MRFAP1, MSMO1, MT-CO1, MT-ND2, MT-ND3, MT-ND4, MT-ND6, MTCH1, MTPN, MUC1, MXI1, MXRA5, NANOG, NBPF10, NBPF15, NDN, NEAT1, NET1, NUAK1, OLFML1, OLFML2A, OPHN1, PAM, PDGFA, PDGFRL,
PDZK1, PEBP1, PELI2, PILRB, PIP, PKD1P1, PLEKHA1, PM20D1, PMEL, POU2AF1, PPM1B, PRKY, PRPF39, PRXL2A, PTPRZ1, R3HDM2, RAB6C, RAI14, RAPGEFL1, RBM6, RGPD8, RHPN2, RNASE4, RORA, RPL21,
RPL24, RPL38, RPL41, RPL9, RPS13, RPS25, RPS3A, RPS4Y1, S100A4, SCEL, SCGB1D2, SCGB2A2, SCRIB, SDC4, SDHAP2, SELENOP, SERPINA12, SFXN3, SLC12A2, SLC22A5, SLC25A25-AS1, SLC46A2, SMG1, SNHG6, SOAT1,
SPARC, SPARCL1, SPRR4, SPTSSB, SRGAP2C, TCHH, TFAP2C, THRSP, TIMP2, TMEM128, TMEM164, TMEM45A, TMEM91, TMEM97, TSPAN8, TSPYL5, TUBA1A, TUFT1, TXNIP, TYRP1, USP32P2, USP9Y, WDR43, ZNF260, ZNF273,
ZNF706, ZRANB2

Down-regulated or lower (322):
LOC100507375, CXCL8, PTGR1, GAPDH, S100A16, APOL1, TPM4, S100A12, PDZK1IP1, CRYAB, UBA52, ADM, MALL, CKMT1A, SOD2, PI3, LRRC8B, PNLIPRP3, PLK2, HSPA8, MIR21, EHF, FAM43A, PPP1R14C, CASP4,
FAM110C, PYGL, EPHX3, SCD, BAZ1A, TMPRSS4, IL1B, ALDH7A1, PSMA1, FCGR2A, TCIM, HMOX1, AFAP1L2, GJB2, KRTAP11-1, EIF5, CACHD1, RAN, GBP3, CYP4Z2P, LGALS7B, CALML3, LDHA, FMO1, TOP1,
CASP7, GPX3, MT1HL1, TMEM117, PPIF, FERMT1, BCL2A1, GBA1LP, DEFB103B, CBR3, RAB31, LAMP3, GPR15LG, SCO2, C1QBP, SOCS3, RND3, ZNF185, NOCT, S100A8, OASL, CRABP2, FUT1, PRELID3B, S100A2,
FGFBP1, MYH9, S100A7A, VDAC2, MPZL2, RAB38, MX1, NT5C3A, SERPINB1, KCTD10, S100P, SLC26A9, COPS3, TP53INP2, GPX2, HIGD1A, VANGL2, NDUFS5, SERPINA3, IVL, HDAC1, DSC2, SAMD9, TUBB6, SERPINB3,
SNHG32, SLC6A14, TUBB2A, ABRACL, OAZ1, IFI16, ANXA1, KLK10, IL33, G0S2, GGH, SFT2D2, ABCA12, CCT3, CAPNS2, HK2, CSTB, PLIN1, DCUN1D3, GJB6, UPP1, PLBD1, STOM, CCL2, NDUFB5,
KYNU, KLK6, SPRR1B, ARRDC4, JUNB, TXNDC17, ERRFI1, LTF, PLAT, FGF7, PRSS2, UGCG, ZMPSTE24, SLC39A11, SH3PXD2A-AS1, GATB, ERO1A, DPAGT1, DHRS9, PDLIM1, TCN1, PRSS3, SPRR1A, TMEM154, METAP1,
BZW1, MT-CO3, IL36RN, KRT6C, UBE2L6, IFNGR1, CNN2, THBD, RPP21, DYNLT3, CTSL, PTGFRN, CHI3L2, C5AR1, SQOR, CXCL1, CKS2, MAPK6, HCAR3, PCP4L1, TNC, TSNAX, GID8, CA2, NAMPT,
CYSRT1, ZFP36, LY6D, PRELID1, MT2A, CCL3, ARPC3, PSME2, SBSN, NRIP1, MTCH2, TUBB3, HYAL4, PSME1, DNAJB6, IER2, NPEPPS, SAA2, ALDH1A3, DEFB4A, RPS3, SPIN4, APELA, ATP12A, PGAM1,
MAFF, PDIA6, WNT5A, RPL11, LOC100505880, IL36G, TUBA1C, SPRR2G, NMI, STEAP4, NDRG1, PLA2G2A, GBP2, CNFN, TPI1, LCN2, PIGA, ZNF662, CCL18, RAB5IF, GPT2, ALDH2, CD36, KRT16, IGFBP4,
SAT1, TMSB10, C12orf75, SERPINB13, TGM3, RAB25, KCNJ2, NNMT, HPSE, DEFB1, TMPRSS11D, SPTSSA, SERPINB4, TMBIM6, SPRR2B, DSG3, CD24, FOSB, CDH3, ATP1B1, PPP1R15B, SPRR2C, CARD18, DUSP6, RHCG,
PGLYRP4, KRT6A, PUS7, TMEM51, SPPL2A, CYB5R2, ARSF, EPR1, LIPG, CD55, SPINK5, MXD1, ZPR1, TPD52L2, S100A9, TDP2, RGS2, CAP1, UQCRH, DDIT4, VAMP8, AKR1B10, KRT6B, TNFSF10, FTH1,
SGK1, COXFA4L3, ADIPOQ, GM2A, IFITM3, SLC2A1, RPTN, CDC25B, LOC727751, PGM2, DNAJB1, TSIX, BTBD10, COL6A6, RPS5, XIST, SRGN, SUCO, POLB, GOT2, LYPD3, HLA-DPA1, TGM1, MT1G, EGLN3,
SLPI, EIF4A3, ANKRD22, C3, SPRR3, ARL8B, LCE3D, CERS3, UBE2F, STAT3, LPCAT1, MCL1, S100A7, TMEM45B, RAB10, RRM2, RASGRP1, VMP1, KLK13, KRT17, CLCA2, KRT14

Gene set: etanercept DB00005 human GSE41663 sample 2605
Study: GSE41663
